H3K36 Sarcomagenesis Remodeling H3K27 GSE69291 2
Homo sapiens, Enrichr library RNAseq Automatic GEO Signatures Human

Study: GSE69291
Set type: genes differentially expressed between conditions of a GEO RNA-seq study

Up-regulated or higher (250):
AC006011.4, AC006116.27, AC009245.3, AC016561.1, AC016717.1, AC063976.1, AC090498.1, AC098828.3, AC112198.1, AC113404.1, AC234582.1, ADAMTS4, ADAMTS6, ADGRB2, AKR7A3, ANKRD36C, ANXA3, AP000859.4, AP003419.11, APBB2, ARTN, ATP6V1A, BGLAP, BHLHE40, BMPR1B,
C1QTNF3, C1QTNF7, C3orf80, C3orf85, C5orf47, CAMK2A, CAMK2D, CCDC181, CCKAR, CCN1, CCNO, CD1A, CD55, CDA, CDHR2, CELSR2, CFAP126, CH17-13I23.3, CHPF, CHRNA9, CHSY3, CLDN19, CMAHP, COL5A2, COL6A3,
COL8A1, CORT, CRABP2, CTB-127M13.1, CTD-2195M15.1, CXCL3, CXCL5, CYCSP10, CYP27C1, CYS1, DDAH1, DDX4, DHCR24, DLX1, DLX2, DMRTA2, DOK7, DPYSL3, DRAXIN, DRC1, DUSP5P1, ECM1, EDIL3, EFNA3, EHBP1,
EOGT, EPHX4, ERMN, EVA1A, F12, FAM43B, FBXO2, FGGY, FKBP1B, FLNB, FNDC4, FRAS1, FZD7, GALNT7, GAPDHP71, GFPT2, GLIS1, GLS, GPC1, GPR153, GPR155, GRHL1, H2BP1, H2BP2, HAND2,
HAPLN1, HAUS4P1, HES6, HGD, HHIPL2, HMGB1P21, HSPA4L, HTR1F, HYAL3, IL17B, IL36R, ISCA1P1, ITGAV, KCNK2, KLHDC9, KRT8P36, KRT8P47, L1TD1, LAD1, LAMC2, LGR6, LHFPL2, LMNA, LNX1, LOXL3,
LRIG1, LRRC15, MAB21L2, MAP1B, MAP6D1, MAPK10, MCM6, MEGF10, MELTF, MFAP3L, MLPH, MMP23A, MMP23B, MORC1, MSX2, MTAPP1, MTND3P22, MUC1, MXRA7, NBL1, NEU4, NMU, NOTCH2, NRP2, NSG2,
NYAP2, OR4F3, OTX1, P4HA2, PALLD, PAM, PCDH10, PCDHB4, PCP4L1, PCSK9, PDIA5, PDLIM5, PGM1, PHKA1P1, PKLR, PLA2G4A, PLAAT1, PLEKHN1, PLOD2, PLXNA1, PRKCZ, PROC, PRRX1, PSD2, PTGS2,
PTPN13, PTPN14, PTPRF, R3HDM2P1, RAI14, REEP2, RGS7BP, RP11-114M1.3, RP11-18M17.1, RP11-191A15.1, RP11-241F15.1, RP11-50D9.1, RP11-50D9.4, RP11-511I11.1, RP11-511I11.2, RP11-514P8.7, RP11-77K12.7, RP3-425P12.4, RP4-654C18.1, RPL23AP92, S100A1, S100A10, S100A2, S100A3, S100A5,
SAP30, SCRG1, SEMA3B, SEMA5B, SERBP1P5, SERINC2, SERPINI2, SGMS2, SLC2A1, SLC6A7, SLC6A9, SMIM3, SNORC, SPEG, SPINK2, SRGAP2B, STEAP3, SYPL2, SYT11, TAFA4, TAS1R1, TENT5B, TEX55, TFRC, TGFBI,
THBS3, TLX2, TMA16P2, TMEFF2, TMEM198, TNN, TNNC1, TRIB2, TRIM46, TRIM7, TRNP1, TSHB, TSLP, TSPAN1, TSPAN2, UBE2D3P2, UBE2QL1, UGDH, UNC5C, VEPH1, WNT9A, WWC2, XIRP1, YIPF7, ZBTB20

Down-regulated or lower (250):
AC004004.2 AC073621.2 AC094019.4 AC112229.1 ADAMTS18 ADH1A ADRA1B ADRA2C AGAP14P AKR1C1 AKR1C2 AKR1C6P AL078584.1 ANKRD29 ANXA2P1 ASPG BEX2 BHLHE22 BHMT2 BMP4 BOC BRINP1 C16orf54 C3 C3orf22
CACNA1I CBLN4 CCN5 CD19 CD36 CDH20 CEACAM21 CH17-431G21.1 CH17-60O17.5 CHN2 CLEC12B CLEC4G CLEC4GP1 CLEC9A CNR1 CNTNAP3P2 COL4A4 CRTAM CTAGE14P CTC-303L1.1 CTD-2270N23.1 CTNNA3 CYCSP38 DAZL DMGDH
DMP1 E2F3P1 EBF3 EFHC2 EN1 ENPEP ENPP5 EYA4 FABP4 FIGNL2 FSCN1P1 GABRB2 GFRA1 GPR151 GPR158 GPR27 GPR37 GRIN2A GRK6P1 HMGB1P41 HNRNPH1P1 HNRNPLP2 HS3ST5 HSD11B2 IDSP1
IGF2 IGHA1 IGHD IGHG2 IGHG3 IGHG4 IGHGP IGHV1-18 IGHV1-24 IGHV1-3 IGHV2-26 IGHV2-5 IGHV3-11 IGHV3-15 IGHV3-21 IGHV3-23 IGHV3-30 IGHV3-33 IGHV3-7 IGHV3-74 IGHV4-34 IGHV4-39 IGHV4-59 IGHV6-1 IGLC1
IGLC3 IGLL5 IGLV1-40 IGLV1-44 IGLV1-47 IGLV2-11 IGLV2-14 IGLV2-23 IGLV2-8 IGLV3-10 IGLV3-19 IGLV3-21 IGLV6-57 IGLV7-43 INPP4B IPO7P2 KCNA4 KCNA5 KCNK15 KCNK16 KIAA0408 KLRC2 KLRK1 KNG1 KRT18P15
KRT5 KRT86 LAMP5 LIFR LILRA4 LOC100421166 LRRC74A LRRTM3 MALRD1 MAOB MEIS3P1 METTL24 MGAT3 MLC1 MOV10L1 MPDZ MTCL3 MYOCD NCAM1 NCAPGP1 NELL2 NPAS3 NRK NTF3 NTM
NUDT10 NUP62CL OPCML OR2W3 PANX3 PAPPA2 PCDH7 PFKFB1 PHB1P13 PIWIL3 PNMA3 POLR2CP1 POU2AF3 PPP1R14C PRKCB PRR15 PTP4A1P3 PTPRR RGS22 RNF133 RNF148 RNF212B RP11-118B18.3 RP11-261B23.2 RP11-449L13.2
RP11-481H12.1 RP11-496I2.5 RP11-49K24.9 RP11-540B6.3 RP11-57A24.2 RP11-83J16.3 RP11-87O11.1 RP11-8H2.1 RP3-370M22.8 RP4-595K12.1 RP4-803A2.2 RP5-1166A24.1 RPL12P31 RPL5P13 RPL5P24 RPL7P15 SCUBE3 SDK1 SEMA6D SERP2 SERPINA5 SERPINE2 SFRP1 SHISA2 SHISA6
SHOX SIRPG SIX6 SKAP1 SLC22A3 SLC25A2 SLC27A2 SLC9C2 SLCO3A1 SLIT2 SLIT3 SORBS2 SOX6 SPESP1 STEAP4 STUM SYN2 SYNDIG1 SYT6 TBCAP2 TBX21 TENM1 THBS1 THSD4 TMEM200C
TMEM59L TMSB4X TNFRSF11B TOX2 TRABD2B TRAJ9 TRBV19 TRBV20-1 TRBV5-1 TTC4P1 VCAN VIPR1 VN1R85P VWA2 WDR72 WNT10A ZFHX4 ZNF208 ZNF209P ZNF608 ZNF676 ZNF683 ZNF704 ZNF729 ZNF98
